Gene list: ITGB7
Species: Homo sapiens
Database: Harmonizome dataset LINCS L1000 CMAP CRISPR Knockout Consensus Signatures
Description: integrin, beta 7. This gene encodes a protein that is a member of the integrin superfamily. Members of this family are adhesion receptors that function in signaling from the extracellular matrix to the cell. Integrins are heterodimeric integral membrane proteins composed of an alpha chain and a beta chain. The encoded protein forms dimers with an alpha4 chain or an alphaE chain and plays a role in leukocyte adhesion. Dimerization with alpha4 forms a homing receptor for migration of lymphocytes to the intestinal mucosa and Peyer's patches. Dimerization with alphaE permits binding to the ligand epithelial cadherin, a calcium-dependent adhesion molecule. Alternate splicing results in multiple transcript variants. Additional alternatively spliced transcript variants of this gene have been described, but their full-length nature is not known. [provided by RefSeq, Sep 2013] (NCBI Entrez Gene Database, 3695)
Link: https://ncbi.nlm.nih.gov/gene/3695
Set type: gene perturbation
Association: gene-gene associations by differential expression of gene A following perturbation of gene B
Measurement: gene expression by L1000 assay

Increased expression (249):
FGFR3, SLPI, RPA3, CXCL9, ID1, DNAJA3, RB1, KRT7, KRT17, CA2, CCL5, CRISP3, CHP1, DEFA4, AKR1C3, MAP7, SLC38A1, CRIP2, ADIRF, ST6GALNAC2, MCOLN1, CHMP6, MAMLD1, RAP2A, CLC,
HMGCS2, GZMA, HSD17B2, TMT1A, SLC37A4, TSPAN13, GZMK, NUAK1, AMIGO2, VCAM1, FABP4, CCNF, CLU, ENPP1, NDRG2, RTN2, NGRN, PRKCZ, PIK3R1, CLGN, GAS1, HTRA1, MNAT1, LTF, THAP11,
GYG1, SERPINE2, KLF9, ABHD4, NPY1R, LUM, KAZN, LYPLA1, SNAI2, PKP4, BHLHE41, SLC25A13, CD40, KLRK1, ARG1, VTCN1, PPP1R1A, RASGRP1, EPCAM, HMGN5, RPS6KA5, UPK1B, PURA, RABGAP1L, ID2,
KLHDC3, GALNT1, ACYP2, IDO1, YTHDF1, PLPP2, LEPROTL1, CEACAM8, CD38, CRBN, ENO3, BANP, GZMH, ITGB3BP, LIMCH1, BGN, UGT2B28, GNAS, PXMP2, NR1D2, LAPTM4B, PRSS21, MYLIP, SLC27A2, NR2F1,
CD96, ABCC4, GPX3, AMDHD2, PDE8B, ZBTB38, PDE4DIP, PPM1H, AKR1C1, CIAO3, SNRNP25, PFN2, AKR1C2, KRT5, TPD52, CST7, CLIC3, ZBTB16, RFC5, PSTPIP2, SLC26A2, PSCA, DYNLT1, CXCL12, MAF,
MIOS, PDE2A, KRAS, PRKCQ, SORT1, GZMB, CXCL10, NUP93, ARNT2, ID3, FOLR1, PEA15, NR2F2, CD72, IKZF1, SMARCA2, PRF1, AZU1, LCP1, IFT122, ATP5IF1, CRP, CSF2RB, TGFBR2, MRTO4,
LSM3, AQP3, STX7, EFHD1, SAP30, FCN3, PPP3CA, RAB29, STAP2, UROD, ADH1B, CYB5R1, ALDH4A1, PRIM1, MPZL2, CCR5, PSMA7, CCNB2, SMYD2, APOBEC3B, S100P, SKIC2, PHACTR2, PDCD2, MPC1,
DNM1L, MYBPC1, TIPRL, CDH11, STOM, AHSG, ACSM3, PRKAR2A, ZNF91, SLC35E2B, LY6E, FTH1, WDR13, KIF20A, SUB1, GCHFR, ADCY2, NPR3, DMAC2L, TSC2, ADARB1, PAM16, MAGEA3, PTPRCAP, SEC14L1,
CD59, ANKMY2, MFGE8, MICALL2, KRT18, EXOSC8, PLA2G7, CYP4F3, HCRT, SCGB2A2, PPP1R13B, MRPL28, LAMA5, TNIK, OIP5, SORBS2, ECI1, GABRP, SERPINA1, UBE2D3, PDPK1, NDRG3, ABCB6, SLC24A3, SHMT1,
ALOX5, NUDT1, KRT15, SUV39H1, H2AZ2, DNAJC6, CXXC4, PIH1D1, SRM, MFAP3L, AKR7A2, SIX1, ZNF395, CD8A, FSCN1, MFAP2, METRN, TRMT112, HMGN3, FOXC1, MRPS34, MYBL1, TBX2, GCAT

Decreased expression (249):
CEACAM5, AOC1, CD99, CCL20, CXCL8, TLCD3A, RPS4Y1, TUBB2A, CRYBG1, JPT1, CAPG, REG1A, MX2, KRT1, PCSK5, SPON2, AHNAK2, CD55, LSM5, COL5A2, LIF, TRIM22, RUBCNL, EIF1AY, PDZK1IP1,
MEN1, VCAN, REG3A, SELL, GAB2, IRF8, PELI2, S100A7, SYBU, FLNA, DDX11, RASSF2, NDRG1, F13A1, TFF1, ALDH1A3, SRPX2, COLEC12, GCNT3, FCGBP, S100A10, PRUNE2, TNFRSF10B, KDM6A, CREB3L1,
RNASE6, PTPRE, CTSH, RBM47, AKAP12, MMP3, MAP4K4, ATF3, KRT2, SDHD, MME, MTMR11, MEOX2, TNFAIP3, SERPINB2, AHCYL2, CXCL5, IFITM3, PLA2G2A, SAMD4A, ATP10B, PNMA1, PELI1, KLF10, SELENOP,
SPINK1, MINDY1, DEFB4A, UCHL1, LPP, SRPX, USP32P2, LPXN, MAT2A, CALB1, SLC16A1, RAMP1, CXCL1, COL15A1, IGFBP6, ADCY7, FGFR1, BAZ2B, MT1E, RAB11FIP2, IMPA2, UBE2L6, HERPUD1, EGR3, CXCL14,
CRABP2, PI3, MKNK1, LY6D, RNASE1, CD93, CXCL3, ZFP36L2, DCHS1, FILIP1L, EMX2, COL6A2, HBEGF, HMOX1, LY86, KLK11, F2RL1, CD200, YWHAH, EPB41L3, LGALS4, KLK10, CFI, CPQ, TMEM255A,
REG1B, TFF3, AKR1B10, FCGRT, MXRA5, LY96, MFAP5, TNFAIP6, MX1, RUFY2, DBN1, PALLD, CELF2, AREG, CALML4, ETFB, FSTL1, HEPH, KLF6, SIAH2, GSTT1, LDLR, TSPAN8, ADAMTS5, IFI27,
IGFBP5, EPHB2, DNAJB9, RHOH, OLFML3, AZIN1, TMEM176B, PDGFD, GLRX, IFNGR1, KLK8, RGCC, SLC67A1, KDM5D, MT1H, DNAJB2, GABPB1, CH25H, TNC, MAP2K6, DSG1, TMEM176A, TP53I3, LTB, JMJD1C,
BDKRB1, GNAQ, LAIR1, ALDH1A2, HOPX, GPR183, PAGE4, UBR5, DPP4, MGP, EMC2, PTGER3, LORICRIN, CACNB2, SLC2A3, KLK13, RBM7, CIB2, JUND, IRS2, CLDND1, OGN, JAM3, HSPA2, MEG3,
GAS7, LXN, CHRDL1, CLEC11A, TUG1, PGGHG, IER3, PLAU, BCL3, ITGB2, IFITM2, PPP1R15A, RAB38, SLC35G2, ABCG2, KLK5, DNAJC10, PRR7, ATG3, PHLDA2, PLOD2, MT1HL1, MCL1, SLC7A11, GSTP1,
ANK2, ARF6, KBTBD11, CARMIL1, CRABP1, RNASET2, FA2H, IL1RN, LMNB1, B4GALT6, PMAIP1, ECM1, TNFAIP8, VIL1, XBP1, MAL, MID1IP1, CEACAM6, TPPP3, SERPINB4, IRF7, CLEC2B, WNK1, FOSL2
